Gene set: YIPF6
Organism: Homo sapiens
Source: Harmonizome dataset CM4AI KOLF21J CRISPRi Gene Perturbation Atlas
Set type: gene perturbation
Association: gene-gene perturbation associations by differential expression of gene A following perturbation of gene B
Measurement: gene expression by RNA-seq
Yip1 domain family, member 6.  (NCBI Entrez Gene Database, 286451)

Increased expression (219):
PDE6C, SPDYE4, EPB42, UCP3, SIGLEC1, SLC30A2, OPRL1, MFAP5, MYOM3, SPINT3, PEAR1, HORMAD2, EGFLAM, LRRD1, SLC6A1, SLC5A1, CILP2, VWA5B2, FBXL8, TRIM15, TM4SF1, CXCL2, B3GALT2, TMEM132C, LHX6,
DDX53, GPT, EBI3, CD34, ASCL3, NLRP6, GALNT5, TDO2, SPON2, RPL3L, TDRD9, HEPACAM2, DPPA3, GMNC, SPINK14, LBX2, BFSP2, AVP, IL17D, PNMA6F, SMLR1, SLC2A7, MYZAP, IQCF2, KCND3,
CLEC6A, GPR132, FGFBP1, OOSP1, CEACAM6, SPRR2F, TBC1D3I, CCDC197, H2BW1, VXN, G6PC1, CCN6, OTOS, GPR35, ALX4, VCX3B, S100B, PCDHA3, ELAVL4, SPMAP2L, ARHGDIB, SYCP2, NUCLEOLIN, TMPRSS11E, TMPRSS11D,
FOLR1, CFAP99, NXPE1, S100G, CREB3L3, KLRF1, ZAN, SLAMF7, RNF113B, SIM2, SLC22A25, TNFRSF14, PDE6A, PCDHGB5, ADORA3, AQP7, CXCR6, BPIFB1, ERICH6B, GOLGA6D, ADAM8, TRADD, TRIM50, DRD4, KCNS1,
GRK1, TMEM204, A3GALT2, SEMG1, AKR1B15, MR1, PAMR1, SLURP1, CSTA, EFCAB8, HCRT, IFITM5, IL40, ERVV-2, SERPINB3, PCDHAC1, ADCY4, PCDH20, CLEC18B, CSHL1, GCNT3, SEZ6L, CFI, MYADML2, LRRC25,
KCNN4, DSC1, ISL2, DHH, P2RX2, FBXO47, AMN, B4GALNT1, UBXN10, TMPPE, CHST1, SCGB1A1, LST1, FGF10, SLFN12L, ANXA1, PSORS1C1, ANKRD33, BPIFC, TTC36, LRRC38, NUTM2D, TRPM5, AQP1, CHAT,
TBPL2, FAM25A, GABRD, STMND1, ERMN, C3orf49, SAPCD1, COQ8B, CRB2, KLHL22, FRYL, ZFAND2B, ANKRD42-DT, TMEM62, HJV, NES, SLC8A3, KIAA1328, ANKRD16, ATP13A1, ZNF319, SCN3B, ZCCHC18, TM4SF19, CACNB4,
PACC1, SNRPG, RGS11, ARID1B, STK32C, PLAU, DFFA, ATP5F1E, ZFR, CEPT1, PSMC3, FBF1, NEDD4L, RNF31, NDFIP2, DERL2, ESD, MYCBP, COPG1, CYTL1, MRPS34, SANBR, SPN, FAM86B1, OR2A5,
CDH6, MRO, H3C4, ALK, TLCD2, BLMH, C5orf15, TRIT1, PHOSPHO2-KLHL23, RPH3AL, SGTB, KNTC1, CCDC28A, ATXN7L1, PRKCZ, DCK, FEM1A, CCDC12, BEND7

Decreased expression (108):
ABCG4, ADAM21, SCG2, SLC5A9, SLC6A3, ALLC, SLC51B, GREM2, PLGLB1, C2CD2L, CD101, GABRA1, PTGER4, ATP8B4, BRINP2, GYPB, CPLX1, ETV7, FAM86B2, PFKFB1, RASL12, ZNF99, ABO, SSC5D, CD248,
CNTN5, SPACA9, RASAL3, TOGARAM2, KRTAP5-11, GAPDHS, MSMP, RAD51AP2, INSL3, NSA2, PSMA6, TRIM44, CLASP2, DYRK2, BTBD6, UBE2N, CRB3, TRMT10B, PIANP, TRIM16, SNRPD3, TMEM141, SLC25A18, MAN2A2, SVOPL,
CD7, NLRP2, CA4, LCAT, RAB3IL1, FGF12, BTAF1, C22orf23, ZNF223, PRDX2, RALY, SLC67A1, ZNF175, NHLH2, AP4B1, SGK2, HCFC2, MCMBP, YIPF6, ZNF623, MAP4K5, PACSIN3, NUTM2G, UQCR10, CHD8,
DYNLL1, CAV3, IMP3, NEK6, STUB1, TMEM127, COL11A1, MYO15B, ERGIC2, MORN4, P4HA3, SPRTN, ABCF2, CCNC, PHAF1, STAT4, LRRCC1, CSNK1A1, CDC42BPG, ESCO2, AIF1L, MYC, UBP1, CEP164, ZNF322,
WDCP, LMO7, DVL1, RC3H2, TASOR, VCF2, HMCES, GNL2
